# Interleukin-1 beta_mouse_embryonic fibroblasts from IRAK-4 kinase deficient mutants_GDS2641_ligand:59

Organism: Mus musculus
Source: Enrichr library Ligand Perturbations from GEO
Set type: genes differentially expressed after treatment with a ligand
Resource: http://www.ncbi.nlm.nih.gov/geo/

Up-regulated or higher (269):
Dynlt1a, Rpl27, Pdk4, Ier5, GM20249, Ccn2, Gm13363, Rpl9, Rpl31-ps12, Rps21, Rpl17-ps10, Rpl3, Phlda1, Rsl24d1, Rpl27a, Dusp1, Cavin2, Hnrnph2, Pip4p2, Gm10401, LOC100505062, Max, Nr4a1, Pros1, Vdac3,
Npm1, Ei24, Mecom, Sat1, Eif4a2, Ccn1, Dnajb4, Foxc1, Lrch2, Sgk1, BC052688, Snai2, H3f3b, Ifrd1, Kbtbd2, Ubc, Tmem86a, Dusp6, Hax1, Gm8225, Zscan26, Rpl18a, Irf2bp2, Fstl1, Ppib,
Ccng1, Ccnl1, Zcchc24, Insig1, Ngf, Ier3, Tmed9, Nedd4, Hspa5, Cfl1, Gga2, Rps23, Nck2, Rpl13a, Thbd, LOC100504128, Errfi1, Macroh2a2, Serpinh1, Zbtb1, Rnf111, BC031181, Senp3, H3f5, Mcl1,
Ptcd1, Ppp1r12a, Naca, Ehbp1, Rbms3, Plaat3, Timm21, Zfhx4, Egr2, Eif2s3x, Serp1, Selenof, Dapk1, S100a6, Spcs1, Pomp, Fbxl3, Fos, Ankrd1, Slc39a1, Btbd19, Tceal9, Derl2, Prps1l3, Id2,
Tsc22d2, Fth1, Mical3, Cep15, Adamts5, Otud1, Fosl2, Vbp1, Pxdc1, LOC630855, Rin2, Tfdp1, Spp1, Ralb, Polr3gl, Snx2, BC052040, Rpl12, Rab10, Ptges3, Rapgef2, Secisbp2l, Aspn, Rnd3, Gm10268,
Rab9, Rpl17, Mdc1, Dusp22, Nrp1, Tulp4, Tvp23b, Arid5b, Mob3a, Poglut2, Eeig2, Chordc1, Jun, Bcl6, Tmem18, Tjp1, Tspan31, Aplp2, Egr3, Mrfap1, Epm2aip1, Col4a5, Dusp5, Actb, Cstf2t,
Nbr1, Sec23a, Ptp4a2, Cited2, Hmgb1l, Rheb, Id1, Hmgcs1, Rpl11, Skil, Fem1c, Myl9, Tmbim6, Btg2, Elmod2, Sulf1, Lamtor5, Tor1aip2, Ctnnd1, Rps17, Ythdf2, Scd2, Dnm3os, H1f0, H3f3a,
Plcb3, E430024C06RIK, Isg20l2, Wsb1, Sertad4, Ddx6, Rpl23, Hace1, Ubb-ps, Sparc, Igfbp5, A130040M12Rik, Csgalnact1, Ereg, Slc38a6, Lhfpl2, Rack1, Klhl9, Elavl1, Srsf5, Klf7, Zfp36l1, Robo1, Nedd9, F3,
Perp, Mex3b, Zfp36, Fmnl2, Rps3a1, Rbm39, Rpl14-ps1, Fndc3b, Fibin, Hmga2, Chsy1, Rps24, Amotl2, Lpar1, Asah1, Cep170, Tceal8, H19, Cdh11, 3930401B19Rik, Timmdc1, Spry2, Adm, Wdr82, Plk2,
Mrpl24, Antxr1, Hspe1, Klf6, Lgals1, Gm5643, Cst3, Hsph1, Enc1, Dennd2b, Gadd45g, Rpl7a, Nfkbia, Tspyl1, Il1rn, Pmaip1, Rhob, Ptma, Dhrs3, Zmat3, Tomm34, Ptgs2, Rps2, Snrnp27, Cd81,
Hsp90ab1, Ctsl, Susd6, Calcrl, Fn1, Tes3-ps, Dnajb11, Lima1, Rpl36a, Coq10b, Rpl10, Rps5, Zfand6, Tasor, Bnc2, Pfn1, Egr1, Rap2c, Spats2

Down-regulated or lower (331):
Zfp263, Oga, Gm10335, Hoxc4, D030056L22Rik, Gpr176, H2ac19, Ghr, Jdp2, Hcfc1r1, Eif4g2, Gm13430, Zbtb14, Dsel, Rsrp1, Chfr, Nars1, Fhl1, Clk1, Tfe3, Gpc4, Itpripl2, Cdh2, Ikbip, Map3k12,
Rpl21, Zfp329, Atp6ap2, Pacsin2, Snx17, Trim56, Osbp, Tnmd, Acot9, Sgtb, Lratd2, Rbak, Ppp1cb, Pfn2, Rpl36, Tuba1a, Csrnp2, Pdzrn3, Rrn3, AA386476, Lrrfip1, Cltc, Gm16374, Prdx1, Rras2,
Zfp217, Rpl19, Pdcd4, Rrs1, Hdgf, Furin, Prdx5, Ciao2a, Dek, Hnrnpk, Gjb2, Pgrmc2, Esyt2, Ifitm2, Fem1b, Ran, Dner, Gm4076, Bgn, Cox6a1, Vat1, Mex3c, Tagln, Asns, RAB1,
Ets2, Rbm3, Romo1, Adrm1, Morf4l1-ps1, Morf4l2, Morc4, Psmb5, Ewsr1, Gnb4, Eef1b2, Ppp2r1a, Ackr4, Rps28, Mbd6, Pgrmc1, Gpc1, Slc7a1, Anxa3, Rps8, Eif1, Arl1, Degs1, Fkbp9, Gars1,
Sec61b, Fbxo11, Jund, Rbbp7, Aggf1, Idh3g, Foxc2, Zfp955a, Aif1l, Fus, Otud7b, Erdr1x, Cd24a, Slc41a2, Coq8a, Arfip1, Bri3, Msrb3, Dbi, Tgfb1i1, Grsf1, Gm10709, Cyb5r1, Ttc13, Ltbp1,
S100a11, Ugdh, Fermt2, Atp5f1e, Nupr1, Dnpep, Pls3, Cpsf4, Cnn3, Tubb2b, Lonrf1, Sptbn1, Rpl18, Ddx3y, Tnfrsf11b, Cog3, Tdg, Rhoc, Tmeff1, Slc6a9, Oaz1, Acvr2a, Idi1, Srsf2, Capn2,
Fat1, Pdgfc, Gm19579, Plagl1, Chmp1b, Tmed10, Zfc3h1, Sorbs1, Myl6, Psmc4, Tprg1l, Rabl3, C9orf72, Ppic, Ndufa13, Mat2a, Ckap4, Osbpl11, Zfp251, Tnfaip6, Fubp3, Atp5mc3, Atf4, Mff, Zbtb18,
GM19420, Hadh, Gask1b, Heca, Atp5mk, Lrp1, Arglu1, Nckap1, Ftl2-ps, Rps13, Taf9-ps, Mtmr6, Snrpe, Txnip, Ddit4, Pkd2, 2310007O11Rik, Gm3150, Smim13, Phldb2, Timp3, Col4a1, Brk1, Cep170b, Atp2b1,
AW046287, Myo1c, Pdcd5, Serpine2, Btg1, Col5a2, Copb2, Actg2, Ice1, Trit1, Pawr, Tnpo1, Tpm4, Mdh2, Atp6v0c, Snhg6, Hacd1, LOC106740, 9530086O07Rik, Hars1, Pdgfa, 2410006H16Rik, C78339, Nme1, Kmt5a,
Cstb, Cct6a, Anp32b, Cdk8, Snhg12, Rpl38, Mfap5, Psmb7, 2610008E11Rik, Hivep1, Upf1, Unc5c, Snhg1, Slc38a2, Gm8203, Samd4, Psmb1, H2az1, Prdx2, Mfge8, Prr13, Igfbp7, Tuba1b, Vkorc1l1, Tmem123,
Kansl2, Pnrc2, Eef1a1, Fyn, Rpl34, Wasl, Commd10, Eno2, Efemp1, Gm10269, Rps29, Cav1, Kdm2b, Col4a2, Ltbp2, Uba52, Gm5805, Hnrnpa3, Rpl7, Uqcrb, Hint1, Slc7a5, Ddx3x, Dyrk2, Phf13,
Ywhaz, Snord47, Adam23, Myadm, Thbs1, Rnf26, Tmem181b-ps, Psat1, Tpm2, Bcat1, GM3601, Rps20, Nedd8, Snhg8, Tob2, Luc7l3, Tmod1, Ajuba, Sfxn3, GM19558, Farp1, Septin7, Psmd6, LOC100504949, Rragc,
Vcl, Rpl8, Selenow, Pgd, 5830408B19Rik, Parva, Cnn2, Ddr1, Plpp1, Hmgn1, Abracl, Flna, Kctd9, Neat1, Rps26, Hnrnpdl, Rps27a, Hmgn2-ps1, BC010981, LOC100503721, Ptbp3, Rhoj, Atp13a3, 1110038B12Rik, Pcnp,
Fam76b, Gja3, Plec, Tmub2, Bsdc1, Ftl1

Study: GDS2641
